Organism: Homo sapiens
Source: PTMsigDB
Category: sites that change under a drug in P100 assays

Proteins with sites that go down (5):
- EIF4A3 (eukaryotic translation initiation factor 4A3): S12 down
- KIF4A (kinesin family member 4A): S801 down
- MAP4 (microtubule associated protein 4): S1073 down
- SH3KBP1 (SH3 domain containing kinase binding protein 1): S230 down
- SYNRG (synergin gamma): S1075 down

Signature: MOMELOTINIB
